# Wildtype Nonoperated Hearts Sham GSE120867 1

Organism: Mus musculus
Source: Enrichr library RNAseq Automatic GEO Signatures Mouse
Set type: genes differentially expressed between conditions of a GEO RNA-seq study

Up-regulated or higher (250):
AC152063.15, Actb, Actn1, Adam12, Adamts14, Adamts2, Anpep, Anxa2, Apbb1ip, Apobec1, Apobr, Apoe, Arhgap30, Arhgap45, Arpc1b, Arrb2, Dok1, B4galnt1, B4galt5, Baiap2, Basp1, BC037034, Bgn, Bin2, Bmp1,
C1qa, C1qb, C1qc, C1qtnf6, C4b, C5ar1, Cacnb3, Capg, Ccl6, Ccn5, Cd248, Cd276, Cd37, Cd68, Cdr2l, Cercam, Cfl1, Cfp, Chst12, Clec4d, Col14a1, Col16a1, Col18a1, Col1a1, Col1a2,
Col27a1, Col3a1, Col5a1, Col5a2, Col6a1, Col6a2, Col6a3, Col8a1, Coro1a, Cotl1, Cpxm1, Crip1, Csf1r, Csf2ra, Csf2rb, Csf2rb2, Csrp2, Cthrc1, Ctsc, Ctss, Ctsz, Cxcl16, Cyba, Cybb, Cyth4,
Dbn1, Dclk1, Dock2, Dok3, Dpt, Dpysl3, Ecm1, Efemp2, Efhd2, Emilin1, Emp3, Etv4, Fbn1, Fbn2, Fcer1g, Fcgr1, Fcgr2b, Fermt3, Fes, Fgd2, Fgd3, Fkbp10, Fn1, Fndc1, Fstl1,
Ftl1, Fxyd5, Glipr2, Gmip, Gpnmb, Gpsm3, Gpx1, Grn, Gsdmd, Hck, Hcls1, Hmox1, Dap, Ifi27l2a, Ifi30, Ikbke, Il1r1, Il21r, Il4ra, Il6ra, Inhba, Inpp5d, Irf5, Irf8, Itgam,
Itgb2, Kcnab2, Kctd11, Kif21b, Laptm5, Lcn2, Lgals3, Lgals3bp, Lgi2, Lgmn, Limd2, Lox, Loxl1, Loxl3, Lrrc25, Lsp1, Ltbp2, Lyz2, Maged2, Marcksl1, Matn2, Mcm5, Mfap2, Mfap4, Mmp14,
Mmp23, Mpeg1, Mrc1, Mrc2, Mxra8, Myo1f, Myo1g, Myof, Ncf1, Ncf4, Nckap1l, Nfam1, Npc2, Nrros, Nxpe5, Olfml3, P2ry6, P4ha3, Pcolce, Pdia5, Phf11a, Piezo2, Pik3cd, Pik3r5, Pimreg,
Pirb, Pla2g7, Plaur, Pld4, Plk1, Pltp, Plvap, Postn, Pou2f2, Prkcd, Pstpip1, Ptgis, Ptpn6, Rab3il1, Rac2, Rassf2, Rbp1, Rcn3, Rhog, Runx1, S100a11, Sbno2, Sdc1, Selplg, Septin5,
Serpina3n, Serpine1, Serpine2, Serpinf1, Sfrp1, Sfrp2, Sh2d5, Sh3bgrl3, Sh3bp1, Sh3bp2, Sh3pxd2b, Siglec1, Slc11a1, Slc16a3, Snai1, Socs3, Sox9, Sparc, Spi1, Srpx2, Ssc5d, Stxbp2, Tagln2, Tcirg1, Thbs1,
Thbs2, Thbs3, Themis2, Thy1, Tkt, Tmem106a, Tmem119, Tmem176a, Tmem176b, Tmsb10, Tnc, Tnfaip8l2, Tnfrsf1b, Lcp1, Tpm3, Trem2, Tsku, Txndc5, Tyrobp, Ucp2, Unc93b1, Vat1, Vav1, Vim, Wdfy4

Down-regulated or lower (250):
2310061I04Rik 3425401B19Rik Abcb10 Abcb4 Abcb6 Abhd5 Abra Acaa2 Acacb Acad12 Acadl Acads Actn2 Actr3b Adhfe1 Adprhl1 Adra1a Akap1 Aldh4a1 Ankrd33b Arhgap20 Arhgef12 Asb10 Asb2 Atp1a2
Atp1b2 Auh Bri3bp Bsdc1 Btbd6 Cacna1g Camk2a Camk2b Cap2 Cat Cdh23 Cdh4 Cdip1 Cdnf Ces1d Clasp1 Clip1 Coq10a Coq6 Coq8a Coq9 Cox15 Cpe Cpt1b Cpt2
Crat Cry1 Csrp3 Cyc1 Cyp2u1 Dcaf11 Dcaf6 Dele1 Dgat2 Dglucy Dhrs7c Dlst Dnaja3 Dnaja4 Dnajb2 Dnajb5 Dnajc28 Dnajc30 Dusp8 E2f6 Echdc3 Eci1 Eeig1 Efnb3 Egf
Emc6 Epm2a Etfdh Extl1 Fam131a Fam13a Fbxo32 Fbxo40 Fech Filip1 Fitm2 Fkbp4 Flad1 Fndc5 Fnta Frmd5 Fsd2 Gfm1 Gnpat Got2 Gpam Gpr157 Gpr4 Gpt2 Grb14
Gsto1 Habp2 Hadh Hand2 Hibadh Hk2 Homer2 Hsdl2 Hspb6 Hspb8 Ifngr2 Igsf1 Inpp5e Inpp5j Intu Ipo13 Isca1 Ivd Ivns1abp Kcna7 Kcnd2 Kcnip2 Kif21a Klhl31 Klhl34
Ldhd Letm1 Lmod2 Lrba Lrrc14b Lrrc20 Lynx1 Lzic Magix Map3k4 Map3k5 Gck Mapt Mavs Mccc2 Mcur1 Mdh2 Mfn2 Mipep Mmadhc Mreg Mrpl3 Mrpl39 Mtfp1 Mturn
Myadml2 Mycn Myocd Myom1 Myot Myoz2 Mypn Nampt Nceh1 Ndrg2 Nfil3 Nipal3 Nrap Nt5dc3 Ogdh Ogdhl Opa3 Osbpl6 Oxct1 P2rx5 Paqr9 Pcdh12 Pcp4l1 Pdhx Pdk2
Pdk4 Perm1 Pfkfb2 Pgap4 Pgm2 Pik3c2b Plekhh1 Plpbp Plxna4 Pnpla2 Popdc3 Ppa2 Ppfibp2 Ppif Ppp1r16b Prkaca Prpf19 Ptp4a1 Ptpn3 Ptprm Pygb Pygm Rai2 Rassf3 Rcan2
Retreg1 Retsat Rorc Rpl3l Rps6ka2 Sbk1 Scn4b Siah2 Slain2 Slc16a1 Slc20a2 Slc25a12 Slc25a13 Slc2a4 Slc30a9 Slc35f5 Slc4a4 Slco5a1 Smyd1 Sod2 Sox6 Srrm4 Stradb Sucla2 Suclg2
Taco1 Tcaim Tcea3 Me1 Thap12 Tigar Timm29 Tlcd3b Tmem82 Tmem8b Tmod1 Trim7 Txlnb Ubr2 Ubxn10 Unc45b Upk3b Uqcrc1 Usp13 Vdac1 Vldlr Vwa7 Vwa8 Wfdc1 Zfp318

Study: GSE120867
